CA-11-KY95_10uM
Homo sapiens, Harmonizome dataset NIBR DRUG-seq U2OS MoA Box Gene Expression Profiles

Dose=10uM, P5091, Ubiquitin C-terminal Hydrolase Inhibitors 7 (USP7.  HAUSP) Inhibitors targeting USP7 (Novartis, 2819993)

Link: https://pubchem.ncbi.nlm.nih.gov/compound/2819993
Set type: drug perturbation
Association: gene-drug perturbation associations by differential expression of gene following drug perturbation
Measurement: gene expression by RNA-seq

Increased expression (2):
- FTL (ferritin light chain)
- ARF6 (ARF GTPase 6)
